Organism: Homo sapiens
Source: Harmonizome dataset LINCS L1000 CMAP Signatures of Differentially Expressed Genes for Small Molecules
Set type: small molecule perturbation
Association: gene-small molecule associations by differential expression of gene following small molecule perturbation
Measurement: gene expression by L1000 assay

Increased expression (75):
HLA-DPA1, EMP1, SPARC, MET, MAOA, EFNB2, STC1, GPM6A, CLEC2B, 1060P11.3, CD34, PECAM1, DKK3, IFITM1, NPR3, RGS1, EIF5A, CRYAB, LPL, ALDH1A3, ME1, IFITM3, SLC4A4, AQP1, CCN1,
RGS5, GNG11, SLC1A3, CHRDL1, TYROBP, FABP5, CRTAP, PDZD2, TFPI2, HOPX, MXRA7, MEF2C, ALDH3A1, CD93, NR1D2, ID4, ZFPM2, SPARCL1, LDHB, FRY, NUPR1, TSPAN7, PTGS1, NDRG2, FHL1,
KLF9, TIMP3, ACKR1, PSMB8, FOSL1, MSN, PSMB9, CP, FOXF1, SORBS1, HPGD, G0S2, RABGAP1L, ADH1B, MGLL, BCHE, GPX3, SOX17, PDLIM3, UQCR11, IGFBP7, TSPAN12, ECM1, PLVAP, EXPH5

Decreased expression (30):
- ABCF3 (ATP binding cassette subfamily F member 3)
- ATP1B1 (ATPase Na+/K+ transporting subunit beta 1)
- BAMBI (BMP and activin membrane bound inhibitor)
- CXCL14 (C-X-C motif chemokine ligand 14)
- CYP1B1 (cytochrome P450 family 1 subfamily B member 1)
- DKK1 (dickkopf Wnt signaling pathway inhibitor 1)
- DLK1 (delta like non-canonical Notch ligand 1)
- DNAJB1 (DnaJ heat shock protein family (Hsp40) member B1)
- GATA3 (GATA binding protein 3)
- GCH1 (GTP cyclohydrolase 1)
- GREB1 (growth regulating estrogen receptor binding 1)
- HSPA8 (heat shock protein family A (Hsp70) member 8)
- HSPH1 (heat shock protein family H (Hsp110) member 1)
- IVNS1ABP (influenza virus NS1A binding protein)
- KLHL21 (kelch like family member 21)
- MARCKS (myristoylated alanine rich protein kinase C substrate)
- NET1 (neuroepithelial cell transforming 1)
- NPY1R (neuropeptide Y receptor Y1)
- RAE1 (ribonucleic acid export 1)
- SEMA3C (semaphorin 3C)
- SOX4 (SRY-box transcription factor 4)
- TACSTD2 (tumor associated calcium signal transducer 2)
- TBL1XR1 (TBL1X/Y related 1)
- TCN1 (transcobalamin 1)
- TFAP2C (transcription factor AP-2 gamma)
- TFF1 (trefoil factor 1)
- TFRC (transferrin receptor)
- TXLNA (taxilin alpha)
- USP22 (ubiquitin specific peptidase 22)
- USP7 (ubiquitin specific peptidase 7)

Set: BRD-K87909389_alvocidib_MCF7_24_h_1.11_um
